Set: LJP006 SKBR3 24H-CGP-60474-0.12
Species: Homo sapiens
Database: Enrichr library LINCS L1000 Chem Pert
Set type: genes differentially expressed after treatment with a drug or compound
Resource: https://clue.io/

Up-regulated or higher (137):
- RHOV (ras homolog family member V)
- TPP1 (tripeptidyl peptidase 1)
- CHAC1 (ChaC glutathione specific gamma-glutamylcyclotransferase 1)
- JUN (Jun proto-oncogene, AP-1 transcription factor subunit)
- MDK (midkine)
- SMYD3 (SET and MYND domain containing 3)
- COL1A2 (collagen type I alpha 2 chain)
- CA4 (carbonic anhydrase 4)
- ADH1B (alcohol dehydrogenase 1B (class I), beta polypeptide)
- MT1E (metallothionein 1E)
- BNIP3L (BCL2 interacting protein 3 like)
- CAPG (capping actin protein, gelsolin like)
- CXCL9 (C-X-C motif chemokine ligand 9)
- PVALB (parvalbumin)
- ANXA1 (annexin A1)
- APPBP2 (amyloid beta precursor protein binding protein 2)
- A2M (alpha-2-macroglobulin)
- CLEC2B (C-type lectin domain family 2 member B)
- METRN (meteorin, glial cell differentiation regulator)
- PDZK1 (PDZ domain containing 1)
- INPP4B (inositol polyphosphate-4-phosphatase type II B)
- MEF2C (myocyte enhancer factor 2C)
- GPC4 (glypican 4)
- RCBTB2 (RCC1 and BTB domain containing protein 2)
- TOMM20 (translocase of outer mitochondrial membrane 20)
- RPL31 (ribosomal protein L31)
- TCEAL9 (transcription elongation factor A like 9)
- LOX (lysyl oxidase)
- IGFBP7 (insulin like growth factor binding protein 7)
- ITM2A (integral membrane protein 2A)
- IFI27 (interferon alpha inducible protein 27)
- DUSP6 (dual specificity phosphatase 6)
- TRD (T cell receptor delta locus)
- PLS1 (plastin 1)
- ALDH5A1 (aldehyde dehydrogenase 5 family member A1)
- SMC1A (structural maintenance of chromosomes 1A)
- TTC3 (tetratricopeptide repeat domain 3)
- TNIK (TRAF2 and NCK interacting kinase)
- CD84 (CD84 molecule)
- HCLS1 (hematopoietic cell-specific Lyn substrate 1)
- DAB2 (DAB adaptor protein 2)
- IGFBP2 (insulin like growth factor binding protein 2)
- SLC1A3 (solute carrier family 1 member 3)
- TPM4 (tropomyosin 4)
- EGR1 (early growth response 1)
- TIMP3 (TIMP metallopeptidase inhibitor 3)
- MXI1 (MAX interactor 1, dimerization protein)
- MGP (matrix Gla protein)
- TGFA (transforming growth factor alpha)
- BTG2 (BTG anti-proliferation factor 2)
- TRBC1 (T cell receptor beta constant 1)
- TSPAN7 (tetraspanin 7)
- WDR45 (WD repeat domain 45)
- LRRC17 (leucine rich repeat containing 17)
- ABCA1 (ATP binding cassette subfamily A member 1)
- ATP6V0E1 (ATPase H+ transporting V0 subunit e1)
- TFPI2 (tissue factor pathway inhibitor 2)
- FEZ1 (fasciculation and elongation protein zeta 1)
- MT1M (metallothionein 1M)
- LAGE3 (L antigen family member 3)
- MT1H (metallothionein 1H)
- IGFBP3 (insulin like growth factor binding protein 3)
- PAM (peptidylglycine alpha-amidating monooxygenase)
- GPNMB (glycoprotein nmb)
- LGALS1 (galectin 1)
- CSRP2 (cysteine and glycine rich protein 2)
- MXRA7 (matrix remodeling associated 7)
- HBE1 (hemoglobin subunit epsilon 1)
- CAV1 (caveolin 1)
- NQO2 (N-ribosyldihydronicotinamide:quinone dehydrogenase 2)
- TNNT1 (troponin T1, slow skeletal type)
- CCN2 (cellular communication network factor 2)
- HMGN4 (high mobility group nucleosomal binding domain 4)
- PTN (pleiotrophin)
- PDK4 (pyruvate dehydrogenase kinase 4)
- AQP1 (aquaporin 1 (Colton blood group))
- IFITM3 (interferon induced transmembrane protein 3)
- RGS5 (regulator of G protein signaling 5)
- GPM6B (glycoprotein M6B)
- MT1F (metallothionein 1F)
- NR1D2 (nuclear receptor subfamily 1 group D member 2)
- SH3BGRL3 (SH3 domain binding glutamate rich protein like 3)
- TENT5A (terminal nucleotidyltransferase 5A)
- SLC16A1 (solute carrier family 16 member 1)
- ECM1 (extracellular matrix protein 1)
- LAMP3 (lysosome associated membrane protein 3)
- THBS4 (thrombospondin 4)
- ZIC1 (Zic family zinc finger 1)
- RGS1 (regulator of G protein signaling 1)
- CCL5 (C-C motif chemokine ligand 5)
- TXNIP (thioredoxin interacting protein)
- ZNF91 (zinc finger protein 91)
- CD3D (CD3 delta subunit of T-cell receptor complex)
- SRPRA (SRP receptor subunit alpha)
- BEX1 (brain expressed X-linked 1)
- IFITM1 (interferon induced transmembrane protein 1)
- IFITM2 (interferon induced transmembrane protein 2)
- AP3S1 (adaptor related protein complex 3 subunit sigma 1)
- CFI (complement factor I)
- IL2RG (interleukin 2 receptor subunit gamma)
- STK26 (serine/threonine kinase 26)
- FBN1 (fibrillin 1)
- ARHGEF6 (Rac/Cdc42 guanine nucleotide exchange factor 6)
- NR4A2 (nuclear receptor subfamily 4 group A member 2)
- H1-2 (H1.2 linker histone, cluster member)
- SEL1L3 (SEL1L family member 3)
- WWTR1 (WW domain containing transcription regulator 1)
- FOSB (FosB proto-oncogene, AP-1 transcription factor subunit)
- GBP1 (guanylate binding protein 1)
- SLC39A8 (solute carrier family 39 member 8)
- CST7 (cystatin F)
- ATF3 (activating transcription factor 3)
- FAM8A1 (family with sequence similarity 8 member A1)
- MXRA5 (matrix remodeling associated 5)
- SLC25A1 (solute carrier family 25 member 1)
- STC1 (stanniocalcin 1)
- CYBA (cytochrome b-245 alpha chain)
- RETREG1 (reticulophagy regulator 1)
- CELF2 (CUGBP Elav-like family member 2)
- BSG (basigin (Ok blood group))
- RBP1 (retinol binding protein 1)
- MAOA (monoamine oxidase A)
- SERPINF1 (serpin family F member 1)
- MARCHF6 (membrane associated ring-CH-type finger 6)
- TSPAN1 (tetraspanin 1)
- ERBB4 (erb-b2 receptor tyrosine kinase 4)
- PTGS1 (prostaglandin-endoperoxide synthase 1)
- RAC2 (Rac family small GTPase 2)
- NME4 (NME/NM23 nucleoside diphosphate kinase 4)
- ADD3 (adducin 3)
- BID (BH3 interacting domain death agonist)
- FHL1 (four and a half LIM domains 1)
- CACNA1A (calcium voltage-gated channel subunit alpha1 A)
- SLC7A8 (solute carrier family 7 member 8)
- BBLN (bublin coiled coil protein)
- PCDH7 (protocadherin 7)
- CCN1 (cellular communication network factor 1)

Down-regulated or lower (103):
JCHAIN, UBE2C, AQP3, HSPA6, CDK1, AKR1B10, CDC25B, MSL1, SLC25A37, EIF6, RRBP1, HSPA1A, SPINT2, NOP56, WSB1, TNFRSF21, INHBB, RAE1, KRT4, TXLNA, OPN3, RUFY3, SMC4, NOTCH2, TES,
CANT1, LBR, PCNA, FEN1, PEG10, DAG1, B4GALT5, TOP2A, HSP90AA1, HSPA8, PNP, ALCAM, XBP1, CSE1L, S100A9, NPY1R, NUDT9, TYMS, ST7, BLCAP, MED24, UBE2I, CDC20, SDC1, CASC3,
AZGP1, PDLIM5, LIMCH1, ZWINT, GCH1, CEACAM6, SCAND1, KRT81, EIF4A3, ATP1B1, TACSTD2, ADO, PSMD3, KRT15, GDI2, AHNAK, HSPH1, BLMH, CYP1B1, KRT23, SLPI, NKX3-1, CSTF1, CCNA2, CALM1,
CEBPB, SLC2A1, TMEM97, YBX3, ILF2, MSMO1, CEACAM5, PBX1, TM9SF3, DTX4, NUP62, CKS1B, CRNKL1, H2AX, RIN2, RRM2, STIP1, NET1, CLGN, SRSF6, TBL2, FGB, FGFR2, NUP85, KRT7,
DNAJB1, CD24, MARCKS
